# PF-5274857

Organism: Homo sapiens
Source: Enrichr library LINCS L1000 Chem Pert Consensus Sigs
Set type: genes differentially expressed after treatment with a drug or compound
Resource: https://maayanlab.cloud/sigcom-lincs/#/Download

Up-regulated or higher (246):
TGFBR2, SAT1, FBN2, PLN, CENPF, EZR, CITED2, PARP1, UCP2, PMM2, CXCL9, RIN2, EEF1A2, LRP2, VDAC1, TGFB1I1, COL15A1, ZBTB35, UQCRC2, DMBT1, OSBPL10, REEP1, MEX3D, ACTN2, CEACAM6,
RGS1, CSE1L, DACH1, IL6ST, UPK1B, KMO, MPHOSPH8, CENPE, MB, HNRNPA0, CCR7, SLC44A4, PFKFB3, DCTPP1, MARCKS, FABP4, COL11A1, PTK2, NTS, MECOM, PDLIM3, TNFSF10, PDAP1, CASK, EPCAM,
THAP11, CD93, UBE2C, VCAN, CAV1, PLA2G2A, PPP2R5A, ZNF672, METRN, IGFBP5, ARPP19, OXA1L, ZNF532, SOX4, BAD, IRS1, MAFB, FBLN1, SLC24A3, KRT19, LDB3, MFAP5, AKR1C3, IRF8, YIPF5,
CETN2, BANK1, KRT8, TMSB15A, MRPL15, NXN, ADIPOQ, PBX1, USP13, FLNA, REG1A, TTN, SRSF1, LPAR6, MGP, PLAU, BASP1, BAG3, DLST, MSRB2, SEMA6A, THBS1, PLXNA2, FHL1, CA2,
RBPMS, DCHS1, FN1, SRP72, FLRT3, SNRPB, LYZ, CPB1, SPARCL1, CRIP1, SLN, TNNT1, SPINT2, COG7, PITX1, DUSP3, NUDT9, ESR1, GRIA2, GDE1, ATXN1, PRMT5, IGF1, DES, YTHDF1,
YAP1, PRC1, LSM5, KIF20A, NDUFAB1, F3, IL18, FOXF1, CELSR1, NLRP2, LEP, ST3GAL5, COMMD10, CRIP2, ABR, ASPN, TBC1D9, AGR2, DIP2C, ACKR3, MITF, CPA3, MAP4K4, THBD, ABCF1,
AHNAK, MYOC, GBP1, SET, AKR1B10, CARD10, RAB4A, NRP1, SNX5, NPY1R, CIDEC, ABHD17A, RGS13, TFPI2, DNAJC9, MYOT, PDZRN3, MTUS1, ADAMTS1, TIMELESS, SGK1, ITGAE, CDK2, ADGRG6, ELK3,
RAD23B, ALDH3A1, HSPA14, SOX17, GABRE, MZT2A, TNNC1, MYL2, PPP1R1A, TUBB, FGFBP1, NDNF, ADCY9, TFF1, RAMP3, HEY1, CDS1, COL10A1, KAT6A, ACTG2, DNAJA3, LMNB1, CILP, HELLS, MYL1,
GPRC5A, ADCY1, TGFBI, ID1, ZNF652, CCNB1, HSPA4, ANOS1, GSTM3, TIMM9, BICC1, CD36, DCPH1, SDC2, CST3, NUBP1, NXT1, CDC42, CARHSP1, LAMA5, PGD, MYH2, APEX1, CADM1, MAN2A1,
LUM, EML1, BLMH, NSDHL, PAFAH1B1, PLIN1, CARMIL1, DNAJC7, PLK1, PRKAG2, PCNA, FGF13, NETO2, SPON1, ANXA3, PAICS, LGALS2, GRK5, GJA1, CDCA4, ACLY

Down-regulated or lower (246):
SLC7A1 PIPOX RRAGD RNF13 SNCA SLC5A6 SPINK1 SRD5A1 PDCD4 SCPEP1 GABRP ASS1 FAS JMJD6 PDGFA BAMBI ORM1 CKAP4 VPS4B SYNM IMPA1 APOBEC3G NAMPT STK38L ALB
C4BPA ELF5 ASXL2 CXCL3 MLC1 CTH CYP1B1 SUN1 CCL20 MXI1 CXCL6 PON1 SNX10 GCH1 UCHL1 BGN HSD17B6 GALNT2 DNAJC12 CCL5 SRPK2 INHBE MARK4 CD38 FGA
SSH1 PTX3 TDO2 YES1 QPCT ACSL5 MCTP1 KIF13B KLHDC10 TARBP1 DLK1 DDIT4 OXTR SP3 CFHR4 HNRNPA3 RAPGEF2 MICALL2 CHI3L1 MMP7 TUBB2A IGLL1 CCL4 KLK6 GAL
PNMA2 SCRG1 P4HA1 TSPAN8 S100A9 HPX PLG CST7 CPT1A TGFA BLNK BIK CHD1L INTS13 OSBPL9 RND3 SCLY SOX10 DNM1L PON3 KDM5A SERPIND1 CXCL1 PTN COTL1
GOLGA8H SCG5 GBE1 CDO1 CFHR2 HMGCS2 PRKAR1A WASHC4 PEG3 PARP8 PADI2 GOLT1B GSTT1 UBE4A AZU1 MT1X DNAJC6 LBP TMEM255A NT5E HPR MAGEA6 TUBB2B NDRG1 SERPINC1
TRAP1 C1S YPEL5 TMEM176B FGL1 MYB BBOX1 SERPINA5 STK26 NPTX2 GC CSRP1 SDC3 UBE2L6 CRISPLD2 FKBP11 APCS SATB2 SUPV3L1 CHI3L2 ASCL1 SGPP1 UROD LCN2 ITM2C
HAL GSAP ZMYM2 WNK1 OSBPL3 ARC EFHD1 BEX1 KRT14 RPS4Y1 SORL1 MAGEA3 AMBP ENOPH1 IFRD1 S100A7 STEAP3 TAOK3 GATM TCTA PIEZO1 ANXA4 CLIP3 ARG1 HBD
CBS SERPINA3 KRT15 ADGRG2 TMEM176A PLAGL1 TARP BHLHE41 HTATIP2 SLC38A1 ANGPT1 CAPRIN2 ICA1 NAP1L2 STAMBP FAM8A1 CHST2 AQP3 IGFBP1 SPATA20 FAM117A ADD3 TNFRSF1A HSD17B12 TTC17
CHST11 COMT MIA SMC1A EAF2 PHGDH ABAT CLDN10 CYP51A1 AGO3 KRT23 MT1M BPGM LCK ITIH1 VAMP1 TP53I3 RTN3 SERTAD2 PLBD1 YBX3 CALCA CMAS NFIL3 SMAD2
PRUNE2 TNFAIP3 SCG2 FTH1 LGALS4 PRTN3 MZB1 CDKN1B RCAN1 CD9 RCN1 KLF2 PAH RALBP1 KLK5 TNFAIP6 GADD45A ZIC1 PBX3 APIP TFR2
